Examining Sex Placental Peak GSE160076 1
Homo sapiens, Enrichr library RNAseq Automatic GEO Signatures Human

Study: GSE160076
Set type: genes differentially expressed between conditions of a GEO RNA-seq study

Up-regulated or higher (250):
AC007906.1, AC156455.2, ACAD11, ACIN1, ADAM32, ADAMTS9, ADAMTSL3, AHDC1, AJUBA, AKAP12, AKAP6, ALDH1B1, ANKRD11, ANKRD17, ANKRD36, ANKRD36BP2, ARGLU1, ARID4B, ARSJ, ASTN2, ATP13A3, ATXN3, BDP1, BRD8, C9orf72,
CALD1, CAMK2G, CAV1, CC2D1B, CCDC144A, CCDC150P1, CCDC93, CCT6A3P, CDC42BPA, CDKL1, CELP, CEP295, CEP83, CEP85L, CEP95, CFAP54, CFAP70, CHD2, CHST5, CLIC2, CLMP, CLN6, CLU, COL15A1, COL1A1,
COL1A2, COL3A1, COL6A3, CORIN, CPEB1, CRISPLD1, CTAGE4, CTD-2062F14.2, CYP3A5, DBF4B, DCN, DDX3X, DDX43, DDX46, DGKH, DNAJC22, DYNC2H1, EBF1, EGFL6, EHBP1, EIF1AX, EIF1AXP1, EIF4G3, ENPP1, ERC1,
ESF1, F3, FAM241A, FER, FILIP1, FILIP1L, FNBP4, FRK, FSIP2, GDF6, GOLGA8B, GOLIM4, GOLPH3L, GPS2, HABP4, HACD4, HDAC2, HEG1, HELZ, HLA-DQA1, HLA-V, HOXC8, IFT54, IFT88, IGFBP5,
INTS13, INTU, ITGB8, ITSN2, JMJD1C, KDM5C, KDM6A, KIAA1328, KIRREL1, KPNA5, L1TD1, LAMA2, LMCD1, LMOD1, LPGAT1, LUC7L3, MAB21L3, MACF1, MAGI1, MAP1A, MAP1B, MAP9, MATN2, MCOLN3, MDN1,
ME2, MFSD8, MGP, MIPOL1, MKRN5P, MLLT10, MPV17, MPV17L, MSN, MSRB3, MYLK3, MYO6, MYOCD, NCOA1, NEK2, NEXN, NNMT, NNT, NPIPB5, NRP1, NSRP1, NXNL2, ODF2L, OFD1, PALLD,
PALS2, PARD3B, PARP4, PAXBP1, PBDC1, PCDH9, PDS5B, PGM2L1, PGM5P2, PHF3, PLEKHA4, PLXNA2, PNISR, PNN, PPFIBP1, PRELP, PRICKLE3, PROS1, PRPF3, PRPF38B, PRRC2C, PRSS23, PSIP1, PTCH1, PTMS,
RAB11FIP2, RAPGEF5, RBM28, REV3L, REXO1L1P, RNF152, RNF8, ROCK1, RP4-569D19.5, RPAP2, RPS4X, RYK, SAMD4A, SCLY, SCN7A, SEMA3G, SEMA4C, SEPTIN7P2, SETP11, SETP21, SFT2D2, SHPRH, SLC28A2, SLC6A20, SLMAP,
SMARCC2, SMC1A, SMC3, SMIM8, SOD2, SON, SP100, SP140L, SPACA9, SPARCL1, SPINK9, SPRED1, SREK1, STARD9, STK38, SULT1B1, SV2B, SYNE2, SYNPO2, SYTL2, TAF3, TBC1D8B, TGFBI, THBS1, THOC2,
TMEM212, TMEM45A, TP63, UACA, UPF2, UPF3A, UTP23, WDPCP, WHAMMP3, YTHDC2, ZC3H13, ZC3H4, ZFC3H1, ZFX, ZNF143, ZNF277, ZNF382, ZNF440, ZNF471, ZNF496, ZNF548, ZNF556, ZNF568, ZNF827, ZRSR2

Down-regulated or lower (250):
AARS1, ABCB1, ABCG2, ABHD12, ABL2, ADGRE5, ADI1, AKAP19, ALG5, ANAPC11, ANO10, ARL4C, ATF6, ATP5MC1, ATP5MG, ATP5MJ, ATP5PB, ATP6V0B, ATP6V0E1, ATP6V1F, ATPAF2, B4GALT7, BAD, BANP, BASP1,
BEX2, BNIP2, BORCS7, BRK1, BSG, BZW1, C12orf57, CACUL1, CANT1, CAPN6, CD160, CD320, CD63, CDS1, CGA, CGB2, CHCHD10, CHID1, CHPF, CIRBP, CKAP4, CNIH3, COMMD1, COMMD7, COQ10B,
COX4I1, COX6B1, COX6C, COX7A2, COX7C, CPM, CREBL2, CTC-260F20.3, CUTA, CYB5R1, CYP11A1, CYRIA, DAZAP2, DCAF11, DCXR, DDA1, DDRGK1, DDX19B, DDX3Y, DNM2, DUSP3, EFHD2, EI24, EID2, EIF1,
EIF1AY, EIF2B2, EMC8, ENG, ERAP1, ERGIC3, ETHE1, FAAP20, FAM120B, FAU, FDX1, FIS1, FKBP2, FNDC3A, FNIP2, GABARAP, GADD45GIP1, GDA, GH2, GLUL, GM2A, GPCPD1, GPR108, GTPBP6, GUK1,
H3-3A, H3-3B, HINT1, IDH3B, IGSF5, INSR, ITPK1, KDM5D, KLC1, KLHL5, LEMD2, LGALS13, LGALS14, LMAN2, LONP1, LRPAP1, LY6K, MAOA, MDH2, MED22, MESD, MFAP3L, MFAP5, MICOS13, MRPL14,
MRPS10, MRPS18C, MYB, MYLIP, NDFIP1, NDUFA3, NDUFA6, NDUFAF3, NDUFB11, NDUFB2, NDUFB9, NENF, NIBAN2, NMT2, NSMCE1, NSUN5, PAG1, PAM, PARK7, PCDH11Y, PET100, PHRF1, PHYHIPL, PITPNA, PMVK,
POLR2J, POLR3H, POMP, PROCR, PSMB1, PSMB5, PSMD2, PTRHD1, PUF60, QSOX1, RAB2A, RAN, RER1, RNF139, RNF181, ROMO1, RP11-435I10.4, RP11-691N7.6, RPL10, RPL15, RPL35A, RPL36, RPL37, RPL37A, RPL41,
RPLP1, RPS10, RPS14, RPS19, RPS20, RPS21, RPS23, RPS29, RPS4Y1, RPS5, RPSA, RYBP, S100A9, S100P, SCARB1, SCO1, SERPINB2, SGSM1, SLC16A3, SLC25A6, SLC30A2, SLC35H1, SLC6A2, SNRPB2, SNU13,
SNX17, SRP14, ST3GAL1, STAT1, STK25, SUMO3, SZRD1, TAPBP, TBL2, TGFBR3, TGM2, TKFC, TLCD5, TM9SF4, TMBIM6, TMED10, TMEM164, TMEM258, TMEM9B, TOLLIP, TPT1, TRAPPC3, TREM1, TREML2, TRMT112,
TSR3, TTBK2, TUBA1C, TUFM, TXLNGY, UBAC2, UBC, UBE2L3, UBE2R2, UBE3B, UPP1, UQCC5, UQCR10, UQCR11, UQCRQ, URM1, USP5, USP9Y, UTY, VSIR, WNT7A, YIPF2, YKT6, ZFY, ZNF687
